LJP006 MCF10A 24H-GSK-2126458-0.37
Homo sapiens, Enrichr library LINCS L1000 Chem Pert

Set type: genes differentially expressed after treatment with a drug or compound
Resource: https://clue.io/

Up-regulated or higher (185):
CDKN1B, ULK1, TPP1, GRN, GADD45A, CD36, TNFAIP2, WDR45, C1S, RIOK3, ANGPTL2, TNIP1, TXNIP, CTSK, LMOD1, GULP1, STC1, C6orf62, SYNE3, CIRBP, MXI1, GPR137B, HLA-E, GHR, GPX4,
PDGFC, TNFSF10, BNIP3L, SGK1, FBN1, HSPA2, LRP10, SFXN3, RNASE4, MFAP5, C1RL, HSD17B11, DDAH2, RARRES1, WDTC1, ZNF277, GADD45B, PDCD4, SYNE2, DAPK1, LTBP3, TPM1, CFH, IFITM1, DNAJB2,
MME, FOXN3, FBLN2, FOXO4, GPRC5B, NFE2L1, OPTN, NUPR1, SLC1A1, CDK19, SOD2, SLC7A7, RORA, PPL, WIPI1, NFIL3, ST6GALNAC2, CDIPT, ORAI3, MARCHF2, GPX3, BTG1, POLD4, VAT1, SORBS1,
RGS2, CD55, CELF2, VNN1, GAA, ZBTB16, NOTCH2NLA, CBLB, FXR1, SLC35E2B, PAPSS2, CCNG2, SERPINF1, CD59, KDM5B, SNHG32, H2BC5, APOD, TSC22D3, LEPROT, NNMT, MTMR11, CTSS, TFPI, PYCARD,
LXN, MYO6, ERBB3, ERBB4, H2AC6, ABCA8, ENO2, F13A1, CCN5, TCEAL4, ZNF91, MT1F, ARMCX1, TUBA1A, RASGRP1, GOLGB1, RRAS, GJA1, PNRC1, NOX4, NDRG1, TIMP2, SLC24A3, LAMP2, CILP,
CITED2, FABP4, FAXDC2, ADH1B, SERINC1, YPEL5, ACKR3, KLHL24, CALCOCO2, SH3BGRL, SULF1, C1R, PLAAT3, SNCA, LTBP1, WBP1L, CFD, FZD7, TFPI2, IGBP1, KRAS, FEZ1, PIK3IP1, CAMLG, DHRS3,
AHNAK, CXCR4, CREBL2, VCAM1, FOLR1, HBP1, VTCN1, CALCOCO1, KLF9, FOXO3, GABARAPL1, SOX4, GBP2, IRS2, MARCHF8, HECA, VCAN, NMRK1, C14orf132, DYNLT3, R3HDM2, GRAMD1C, PLIN2, GSN, MT1M,
WDR13, GLUL, DEPP1, FHL1, DCN, RAB5B, PBXIP1, SLC38A2, PSAP, PLA2G2A

Down-regulated or lower (119):
- COTL1 (coactosin like F-actin binding protein 1)
- CCT5 (chaperonin containing TCP1 subunit 5)
- ATP5MC1 (ATP synthase membrane subunit c locus 1)
- SPR (sepiapterin reductase)
- MCM10 (minichromosome maintenance 10 replication initiation factor)
- POLE2 (DNA polymerase epsilon 2, accessory subunit)
- GINS2 (GINS complex subunit 2)
- POLR1G (RNA polymerase I subunit G)
- KIF20A (kinesin family member 20A)
- CCT2 (chaperonin containing TCP1 subunit 2)
- LMNB1 (lamin B1)
- AURKA (aurora kinase A)
- CD24 (CD24 molecule)
- PPIF (peptidylprolyl isomerase F)
- TIMM8B (translocase of inner mitochondrial membrane 8 homolog B)
- PRPS1 (phosphoribosyl pyrophosphate synthetase 1)
- WDR12 (WD repeat domain 12)
- NPY (neuropeptide Y)
- PUS7 (pseudouridine synthase 7)
- CTPS1 (CTP synthase 1)
- EZH2 (enhancer of zeste 2 polycomb repressive complex 2 subunit)
- C1QBP (complement C1q binding protein)
- ZWINT (ZW10 interacting kinetochore protein)
- MCM3 (minichromosome maintenance complex component 3)
- PITX1 (paired like homeodomain 1)
- RRP15 (ribosomal RNA processing 15 homolog)
- PCNA (proliferating cell nuclear antigen)
- NUP98 (nucleoporin 98 and 96 precursor)
- ODC1 (ornithine decarboxylase 1)
- SNRPG (small nuclear ribonucleoprotein polypeptide G)
- SRSF7 (serine and arginine rich splicing factor 7)
- MCM2 (minichromosome maintenance complex component 2)
- LBR (lamin B receptor)
- PHLDA2 (pleckstrin homology like domain family A member 2)
- SNRPD1 (small nuclear ribonucleoprotein D1 polypeptide)
- GINS1 (GINS complex subunit 1)
- PARP1 (poly(ADP-ribose) polymerase 1)
- SRSF1 (serine and arginine rich splicing factor 1)
- TFRC (transferrin receptor)
- HSP90AA1 (heat shock protein 90 alpha family class A member 1)
- CDC6 (cell division cycle 6)
- CXCL1 (C-X-C motif chemokine ligand 1)
- SRM (spermidine synthase)
- PGC (progastricsin)
- MCM6 (minichromosome maintenance complex component 6)
- S100A2 (S100 calcium binding protein A2)
- GAL (galanin and GMAP prepropeptide)
- MCM4 (minichromosome maintenance complex component 4)
- MMP9 (matrix metallopeptidase 9)
- NOP56 (NOP56 ribonucleoprotein)
- RFC3 (replication factor C subunit 3)
- PHGDH (phosphoglycerate dehydrogenase)
- CSE1L (chromosome segregation 1 like)
- CYCS (cytochrome c, somatic)
- PFAS (phosphoribosylformylglycinamidine synthase)
- FABP5 (fatty acid binding protein 5)
- HSPE1 (heat shock protein family E (Hsp10) member 1)
- BOP1 (BOP1 ribosomal biogenesis factor)
- DPH2 (diphthamide biosynthesis 2)
- EIF4EBP1 (eukaryotic translation initiation factor 4E binding protein 1)
- EIF2S1 (eukaryotic translation initiation factor 2 subunit alpha)
- POLR3G (RNA polymerase III subunit G)
- NME1 (NME/NM23 nucleoside diphosphate kinase 1)
- PNP (purine nucleoside phosphorylase)
- IL1B (interleukin 1 beta)
- FEN1 (flap structure-specific endonuclease 1)
- PCLAF (PCNA clamp associated factor)
- CDC25A (cell division cycle 25A)
- ABCE1 (ATP binding cassette subfamily E member 1)
- LIG1 (DNA ligase 1)
- GART (phosphoribosylglycinamide formyltransferase, phosphoribosylglycinamide synthetase, phosphoribosylaminoimidazole synthetase)
- DTL (denticleless E3 ubiquitin protein ligase adapter)
- PHLDA1 (pleckstrin homology like domain family A member 1)
- PRMT1 (protein arginine methyltransferase 1)
- SDF2L1 (stromal cell derived factor 2 like 1)
- NET1 (neuroepithelial cell transforming 1)
- HSPA1A (heat shock protein family A (Hsp70) member 1A)
- TFF3 (trefoil factor 3)
- SHCBP1 (SHC binding and spindle associated 1)
- TMEM97 (transmembrane protein 97)
- FOSL1 (FOS like 1, AP-1 transcription factor subunit)
- MCM5 (minichromosome maintenance complex component 5)
- ATP1B1 (ATPase Na+/K+ transporting subunit beta 1)
- ELOVL6 (ELOVL fatty acid elongase 6)
- RRM2 (ribonucleotide reductase regulatory subunit M2)
- NUP205 (nucleoporin 205)
- WDR77 (WD repeat domain 77)
- HSPH1 (heat shock protein family H (Hsp110) member 1)
- KCNJ15 (potassium inwardly rectifying channel subfamily J member 15)
- FKBP11 (FKBP prolyl isomerase 11)
- SORD (sorbitol dehydrogenase)
- NOP16 (NOP16 nucleolar protein)
- SKP2 (S-phase kinase associated protein 2)
- EIF4E (eukaryotic translation initiation factor 4E)
- LRP8 (LDL receptor related protein 8)
- TCERG1 (transcription elongation regulator 1)
- PDSS1 (decaprenyl diphosphate synthase subunit 1)
- TSR1 (TSR1 ribosome maturation factor)
- TRIP13 (thyroid hormone receptor interactor 13)
- CCND1 (cyclin D1)
- TYMS (thymidylate synthetase)
- GLIPR1 (GLI pathogenesis related 1)
- MMP12 (matrix metallopeptidase 12)
- SLIRP (SRA stem-loop interacting RNA binding protein)
- EIF4G1 (eukaryotic translation initiation factor 4 gamma 1)
- DLK1 (delta like non-canonical Notch ligand 1)
- DBF4 (DBF4-CDC7 kinase regulatory subunit)
- POLR3K (RNA polymerase III subunit K)
- MYCBP (MYC binding protein)
- DDX39A (DExD-box helicase 39A)
- CACYBP (calcyclin binding protein)
- CD320 (CD320 molecule)
- DKC1 (dyskerin pseudouridine synthase 1)
- MYBL2 (MYB proto-oncogene like 2)
- LGR5 (leucine rich repeat containing G protein-coupled receptor 5)
- PAICS (phosphoribosylaminoimidazole carboxylase and phosphoribosylaminoimidazolesuccinocarboxamide synthase)
- RRS1 (regulator of ribosome synthesis 1)
- NOLC1 (nucleolar and coiled-body phosphoprotein 1)
- HSPD1 (heat shock protein family D (Hsp60) member 1)
